Perturbed factor: GLI1 (DataSet_03_375)
Organism: Homo sapiens
Source: KnockTF
Method: differential expression after knockdown or knockout of a transcription factor or cofactor; direction is not given

Most changed genes, in the source's order (500):
CD22, FOXS1, MAG, KIF12, SOHLH1, APOB, PNLDC1, MATN4, KCNQ1, DNAI2, GJB1, SAMSN1, GRIN1, ALLC, GRID2, DMP1, LGALS9C, MMP15, SLIT3, MIR202, SLC16A8, MUC17, MOBP, ASPG, ANO1,
TCAM1P, ITGB3, ITGAX, KRT13, LRRC15, OVOL1, CFC1B, GOLGA6B, MIR218-2, ZNF157, LRRC32, ANKRD1, ADRA2B, SUN5, PTGDS, ZFR2, COL5A3, BTLA, SRGAP3, CRLF1, MOV10L1, CXCL13, SERPINA5, HAPLN4, MUC16,
GLI1, PGA4, CACNA1I, SLC6A12, CD163, ZNF560, IQCF1, SEMA5B, TPSG1, CADM1, UNC45B, SAGE1, HLA-DPB1, SLC16A3, TRIM63, NRG2, CDKL2, SH2D4B, MYOM3, KIF19, CTRB1, SAA2, GUCY2D, MIR3125, KRT42P,
HAMP, LRP2, AQP1, KCNE4, CETP, PGA5, BMP3, SPATA18, MYPN, FKBP5, MYH8, CYP2F1, ARL5C, ETV7, MIR4311, GAL3ST1, DSPP, CA12, TAGAP, MIR505, C9orf50, HSD17B3, NLRP7, FAM177B, CHST6,
CUX2, OTOF, GDA, IL12RB1, SYCE1, SCG2, GLB1L2, IL34, MYT1, FILIP1, NPR1, NXNL1, MEGF11, P2RY6, LGALS9, MRO, NPC1L1, ARMC3, SCARNA23, P4HA3, HMGCLL1, CHRM1, HSPB7, ESR1, GPR88,
PADI6, DNASE2B, SBSN, CFHR4, AGXT, IL31RA, SYBU, PTCH2, C1QA, CYTIP, CELF5, MYL7, SNX31, MSTN, FAM9B, LEFTY1, SNTG2, RPRML, BCAR4, FAM138E, ST6GALNAC1, IL26, VSIG1, MMP11, LBP,
IL40, CGB7, ANKRD45, MIR1178, C6orf132, OXCT2, STRA6, SLC8A3, PPEF2, C3P1, KCNJ9, NPPB, PTPN7, GALNT6, IL12A, CKMT1B, TMEM200A, MYH6, PECAM1, SLC13A3, TRPM8, CCDC83, GPRIN3, ITIH1, NHS,
SEZ6L2, ELN, SH3TC2, IL10, ACTL7B, SLC4A10, ASB10, CNR2, FAM167B, KIAA0319, CMKLR1, GRAPL, EFHB, TRIM15, AGXT2, ISX, WFIKKN2, COL1A2, ASB5, B3GALT2, KLF1, CPLX1, WNT11, CTCFL, FAM24A,
KEL, SLC28A1, AQP3, SLC12A3, DPY19L2P4, NRARP, CYB5R2, ZC3H12D, SEMA3F, ATP2B4, ENTPD2, MYOZ2, B3GNT7, TMEM156, CACNA1D, BTK, ADIPOQ, CRIP3, LRIT3, DCLK1, KLHL3, APOL5, TPD52L1, SLC3A1, MYBPC1,
CASS4, SYNGR4, FAM163A, GPR50, SRCIN1, PLA2G12B, PMCHL2, KCNB1, DMBX1, NR5A1, ARHGAP40, PI16, DRD1, GAS6, KIAA0408, SGIP1, KCNJ12, PSD2, GRIA3, RRH, MIR1539, DNAJC5B, CHST4, SLC5A5, GRK1,
SLC22A2, CDYL2, SLC22A14, SLC10A5, PSG1, PTGER3, HSPB3, COL6A2, LGR6, ZNF80, FGR, SIT1, CLCNKA, ME3, OTOA, RNF144B, MYL1, C3, SLC24A2, CGB8, FAM47E, WNT7B, LTA, SIGLEC11, SNORA77,
STATH, LRRC14B, VWA2, RPL29P2, HCN4, DMBT1, GJB4, PKD2L1, RIMS2, XIRP2, GPA33, FXYD2, AGBL2, ALPL, CD79A, CDKL4, LAMC2, INSRR, CCDC110, DNAH2, DRD2, MTTP, FER1L6, SCGB3A1, BANK1,
CMYA5, SNCG, USP44, ALB, CCDC62, PVALB, ANKRD2, SLC1A7, UNG, ZAN, SLC29A4, C7orf33, CASQ2, KRTAP4-9, TRIB2, PATL2, TMEM171, LMOD2, PRRX2, SLC67A1, IGSF22, APOBEC2, F11R, ALOX5AP, SCNN1A,
TPSB2, DSC1, ATP2A3, NWD1, ADRB2, IGDCC3, KIAA1210, KLRB1, OR2AE1, MIR501, MATK, NAT8, PSD4, NEUROG3, INGX, CILP, NR0B2, ZNF843, NUAK1, SLCO4A1, CAMK2B, TBX4, GXYLT2, COL23A1, CYP4F11,
TAS2R40, MIR4274, PCDH1, NXNL2, SPP1, SACK1C, PLEKHA7, MB, SELPLG, SPTA1, LPO, POLN, FGF12, FGF7, RASSF10, PTH2R, RNF128, ITGB2, ASTL, C3AR1, PLEK2, TMEM95, SLC47A1, DDX25, AP1S3,
OR5C1, ZNF679, SH2D7, YIPF7, DCST2, PPARGC1A, SLC13A5, CARD11, ARHGAP22, RBM44, POU4F3, ABCA1, SEMA3E, TRPC7, ABCG8, BMF, PCA3, LHFPL4, LRRC26, ZNF454, CRYBA1, P2RY2, CACNA1C, MIR27A, PLVAP,
HTRA3, PRDM13, NCF1B, SPMAP1, ATP2C2, MYH1, TDRD10, SLC24A4, SIRPB1, SLC26A8, FLT4, KRTAP12-1, ALPK2, SERPINA6, ACSL6, PKP1, PLCL1, RDH12, C9orf57, AKR1B10, TMEM121, KCNJ1, ACTL6B, C1orf116, GALNT9,
GPAT2, BAALC, EDN2, LRRN2, CKMT1A, THSD7B, NKAIN1, UBASH3A, ABCA2, TXNDC2, BIRC3, LAD1, APLNR, GHSR, RNF180, GOLGA6D, DKK2, GNG8, RSPO2, KRT14, SDC4, ARNT2, FNDC7, GADD45B, PRKAG3,
NR1D1, INMT, PKD1L1, SLC26A3, KCNA7, CNTN2, COX8C, PI15, NT5E, FREM1, LAMC3, GALNT5, BDKRB2, COX8A, PLCB2, ART3, IL18, RENBP, PCDH19, ALDH8A1, PTCH1, VGLL2, ATP1B2, ATG9B, SFRP4,
BMP8B, CTRB2, APLN, TBX21, PRLR, CYP2A7, GALNTL6, GDF15, LRRC25, XAF1, OTOR, BCL6, SLC6A4, STMN3, PDZK1, ANXA10, TXLNB, ITGB6, STRC, RFPL4A, CPT1A, SULT2B1, GJB5, ALDH3A1, MGAM
